Organism: Homo sapiens
Source: Harmonizome dataset Carcinogenome Chemical Perturbation Carcinogenicity Signatures
Set type: small molecule perturbation
Association: gene-small molecule perturbation associations by differential expression of gene following small molecule perturbation
Measurement: gene expression by L1000 assay

Increased expression (86):
- CDPF1 (cysteine rich DPF motif domain containing 1)
- INPP1 (inositol polyphosphate-1-phosphatase)
- ADO (2-aminoethanethiol dioxygenase)
- RELB (RELB proto-oncogene, NF-kB subunit)
- HLA-DMA (major histocompatibility complex, class II, DM alpha)
- ABCC5 (ATP binding cassette subfamily C member 5)
- KIFBP (kinesin family binding protein)
- CNPY3 (canopy FGF signaling regulator 3)
- H2BC12 (H2B clustered histone 12)
- CDC45 (cell division cycle 45)
- NUDT9 (nudix hydrolase 9)
- NFKBIE (NFKB inhibitor epsilon)
- CTSL (cathepsin L)
- RFNG (RFNG O-fucosylpeptide 3-beta-N-acetylglucosaminyltransferase)
- MEF2C (myocyte enhancer factor 2C)
- BLCAP (BLCAP apoptosis inducing factor)
- DCUN1D4 (defective in cullin neddylation 1 domain containing 4)
- DNAJB2 (DnaJ heat shock protein family (Hsp40) member B2)
- UBQLN2 (ubiquilin 2)
- MTHFD2 (methylenetetrahydrofolate dehydrogenase (NADP+ dependent) 2, methenyltetrahydrofolate cyclohydrolase)
- ADGRE5 (adhesion G protein-coupled receptor E5)
- MLLT11 (MLLT11 transcription factor 7 cofactor)
- TIMP2 (TIMP metallopeptidase inhibitor 2)
- LSR (lipolysis stimulated lipoprotein receptor)
- TERF2IP (TERF2 interacting protein)
- PCK2 (phosphoenolpyruvate carboxykinase 2, mitochondrial)
- CCDC92 (coiled-coil domain containing 92)
- HSPA1A (heat shock protein family A (Hsp70) member 1A)
- LCN2 (lipocalin 2)
- EPHA3 (EPH receptor A3)
- ABHD4 (abhydrolase domain containing 4, N-acyl phospholipase B)
- H2BC21 (H2B clustered histone 21)
- LPAR2 (lysophosphatidic acid receptor 2)
- KLHL21 (kelch like family member 21)
- VAT1 (vesicle amine transport 1)
- DDIT4 (DNA damage inducible transcript 4)
- TRIB3 (tribbles pseudokinase 3)
- MAPKAPK2 (MAPK activated protein kinase 2)
- SQOR (sulfide quinone oxidoreductase)
- SNAP25 (synaptosome associated protein 25)
- TOMM34 (translocase of outer mitochondrial membrane 34)
- PLXNB2 (plexin B2)
- ANKRD10 (ankyrin repeat domain 10)
- TRAPPC6A (trafficking protein particle complex subunit 6A)
- ATP11B (ATPase phospholipid transporting 11B (putative))
- SQSTM1 (sequestosome 1)
- UBE2Q1 (ubiquitin conjugating enzyme E2 Q1)
- ARID5B (AT-rich interaction domain 5B)
- TBPL1 (TATA-box binding protein like 1)
- DYNLT3 (dynein light chain Tctex-type 3)
- STIMATE (STIM activating enhancer)
- ZNF32 (zinc finger protein 32)
- CASP10 (caspase 10)
- FOSL1 (FOS like 1, AP-1 transcription factor subunit)
- PFKL (phosphofructokinase, liver type)
- FEV (FEV transcription factor, ETS family member)
- RAP1GAP (RAP1 GTPase activating protein)
- CEBPD (CCAAT enhancer binding protein delta)
- TSC22D3 (TSC22 domain family member 3)
- ANXA4 (annexin A4)
- PLA2G4A (phospholipase A2 group IVA)
- EIF3D (eukaryotic translation initiation factor 3 subunit D)
- SFTPB (surfactant protein B)
- GADD45A (growth arrest and DNA damage inducible alpha)
- SRC (SRC proto-oncogene, non-receptor tyrosine kinase)
- DOK2 (docking protein 2)
- PCDHA9 (protocadherin alpha 9)
- ELMO2 (engulfment and cell motility 2)
- FOXO4 (forkhead box O4)
- PTK2 (protein tyrosine kinase 2)
- KIF20A (kinesin family member 20A)
- SETMAR (SET and mariner transposase domain methyltransferase)
- SH3GL3 (SH3 domain containing GRB2 like 3, endophilin A3)
- INA (internexin neuronal intermediate filament protein alpha)
- SIRT2 (sirtuin 2)
- ALX1 (ALX homeobox 1)
- ISYNA1 (inositol-3-phosphate synthase 1)
- ALDOC (aldolase, fructose-bisphosphate C)
- HLA-DMB (major histocompatibility complex, class II, DM beta)
- SERPINB6 (serpin family B member 6)
- GSTM2 (glutathione S-transferase mu 2)
- ZNF536 (zinc finger protein 536)
- TXNRD1 (thioredoxin reductase 1)
- ALAS1 (5'-aminolevulinate synthase 1)
- DUSP3 (dual specificity phosphatase 3)
- HABP2 (hyaluronan binding protein 2)

Decreased expression (85):
IARS2, ZW10, HERPUD1, MELK, PLEKHJ1, TOP2A, CCNB2, PCCB, SLC7A5, TLCD3A, CDK1, LDHD, HMGA2, IDH1, PECR, RSU1, CDK6, PKIG, HMGCS1, MYBL2, WASHC4, MAP4K4, MAPK13, NUP85, ADI1,
PGM1, DNAJA3, PCNA, ITFG1, GLOD4, POLE2, UBE2C, TMED10, ZNF274, ATF6, DNMT1, ERBB2, SYNE2, B4GAT1, BLMH, NNT, LOC124907782, NGRN, PFAS, PGAM4, ASCC3, ANO10, CCNA2, BIRC2, KIF11,
MAP3K4, SUV39H1, POLR1A, MSH6, AURKB, NT5DC2, MNAT1, PSMG1, C2CD5, CKAP5, MSRA, PLS1, LSM5, PXMP2, NUCB2, CASP7, TLR4, TTC27, NFIL3, RB1, HMGCR, FIRRM, MSH2, STMN1, HADH,
CAAP1, CASP8AP2, MSMO1, HACD3, UBE3C, SLC25A13, SCCPDH, HAT1, KIF14, ITGAE

Gene set: CRCGN009_HEPG2_24H:N20
auramine-o 19.8 um perturbation at 24 h in HEPG2 (Carcinogenome)
